Organism: Homo sapiens
Source: Harmonizome dataset LINCS L1000 CMAP CRISPR Knockout Consensus Signatures
Set type: gene perturbation
Association: gene-gene associations by differential expression of gene A following perturbation of gene B
Measurement: gene expression by L1000 assay

Increased expression (249):
CHAC1, WDR7, SSBP2, ANXA1, HS2ST1, AKR1C3, IFI27, ATF3, ASS1, KRT23, IFI44, GBP2, IFIT1, SPINK1, CRYAB, DOK5, CEACAM1, CXADR, IFIT3, SRC, H2AC6, NRCAM, IFI44L, MT1F, TM4SF1,
BTG3, BCAT1, GJA1, CCNA1, TMEM100, GABRP, ITM2A, TNNC1, TRIM22, SCGB2A1, HOMER1, DKK1, CLDN10, EIF2S3, MAL, TNNT1, PMAIP1, ID4, ISG20, MT1H, TXNL1, F2RL1, SERPINB5, PLSCR1, PSAT1,
OAS1, IFI6, KLK10, NEBL, NEDD9, TSPAN31, CLIC5, OAS2, SCGB1D2, TMEM47, REEP5, CDKN1A, ADGRL2, CD200, SLN, MT1X, SST, CD55, CA2, CEMIP, MT1G, CLEC2B, EMX2, ACTA2, OXTR,
ABLIM1, MT1HL1, SLPI, RTP4, ERP44, CHMP1B, MME, AMIGO2, SAMD9, MX1, IL15, SH3GLB1, PEG3, CX3CL1, ACTA1, VPS4B, POPDC3, SLC7A11, ADGRG2, SP100, NSG1, SLC38A2, YWHAB, UPP1, ALCAM,
DPYD, WIF1, CALB1, MRPL18, XIC, ERAP2, MYO1C, UBE2B, GPM6B, RIGI, DNAJC12, MNAT1, MUC16, CCN2, ZDHHC6, CXCL10, POLDIP2, LY96, TEK, ALDH7A1, SKAP2, LCP1, AKR1C2, MRPL13, CSRP3,
SSR3, MAP1LC3B, TXNDC9, CHEK2, ARHGEF3, COL5A2, TM6SF1, GSTM3, ATP6V1H, SLC39A4, HACD3, SLC35G2, PELI1, NDUFV2, SCNN1A, FZD6, GCNT3, RPRD1A, GTF2B, XRCC4, MMP10, PELI2, HDAC9, CHGB, ADM,
MVP, CASP4, AKR1B10, DDIT3, FDX1, LRRN3, DHRS9, MAGEA3, ATP5F1C, HSPD1, ACAA2, ISG15, HGF, MYBPC1, GATA6, RGS4, MYL2, EGR3, MBD2, SELE, FOLR1, CTSS, RBM34, DHRS2, UBE2L6,
PSMA1, CCDC90B, CTSC, GRAMD2B, YIPF5, CP, EGR2, MYL1, SGPP1, EDN1, GOT1, UNC45A, EIF5, LMCD1, MMP7, PODXL, CHMP2B, MYRF, LHFPL2, AZIN1, GBP1, BDH2, SAT1, ST6GALNAC5, ADAMTS5,
NFKBIA, ATP6V1C1, RGCC, FLRT3, GCH1, EGFL6, FZD3, C21orf91, BCL10, OLFML3, MED6, NARS1, ATP2B1, HMOX1, UQCRC2, PUF60, LMBRD1, DIRAS3, FABP5, DEPTOR, SNX7, SRPX2, SSPN, RTCA, IFIH1,
MEX3C, IFITM1, ELF3, PITX3, LIMK2, LAMB3, EPB41L1, TGIF1, FGB, ATP10B, MT1M, FHL1, EIF2S2, FABP7, OSMR, CNR1, IL1R1, RBMS1, MAFF, ZFPM2, SP110, ME2, MYOT, QKI

Decreased expression (249):
FIS1, RPS4Y1, FASN, DEGS1, TPSAB1, JCHAIN, LTF, CROCCP2, AKR7A2, OLFM4, SDC1, PILRB, DNAJA3, APMAP, MMP1, MMP9, EMP3, FGFR3, METRN, COL6A2, COPS7A, DNMT1, NVL, FAAH, ZBTB18,
SLC5A6, KAZN, CST7, MAP7, ACADVL, KANK2, CENPU, ARID1A, ATP6V0E2, PRKCSH, RNASE1, HLA-DQA1, ZCCHC14, GNA11, CXCL14, CD320, MYBL1, EFNB2, CCDC92, GREM1, NME3, ARG1, ABCA2, SFRP1, SIDT2,
AMDHD2, CRISP3, AMD1, EML3, FOXM1, TNC, TMEM131L, ALDH2, ANXA6, FUS, MOK, SRRT, P4HB, RACGAP1, PCYT2, AKR1B1, PRC1, DPM3, ZDHHC11, CENPB, ENO2, VARS1, SLC37A4, MTCL1, SLC6A8,
MICAL1, PGGHG, PRRC2A, TBCD, LONP1, NETO2, CCL19, ALDH4A1, AK1, COL18A1, C1R, CYTH1, FBLN1, F12, ABHD17A, PMP22, CEACAM8, S100A9, DHCR24, PLK2, GPX3, SPARCL1, INTS1, PIEZO1, RXRA,
MRPS34, TGFB1, BPI, PRKCZ, SMTN, AKR7A3, MGRN1, KIF5B, BMI1, TBL1X, TPPP3, NSD2, NPM3, SCAMP4, ELN, SLC3A1, AZU1, NELFB, MCM2, SPOCK1, FAAP100, DGKZ, KDM5D, PRPF19, ZNF580,
ASPN, FAM53B, DDX39A, MCOLN1, DVL1, RHOB, DUS1L, ATP5F1D, DNM1, DAPK3, LSS, TACSTD2, IL7R, FBLN2, SMARCA4, ANAPC2, S100A12, LOXL1, LTBP4, TMEM63A, IPO9, GAMT, TELO2, CAD, APOD,
DBF4, NKG7, SYNGR3, TGFB1I1, GRWD1, SAFB2, ZCCHC24, EIF1AY, KHK, CCNF, EIF3B, TM7SF2, SH3BP4, REPIN1, PDPK1, EMILIN1, LPCAT1, SEMA4C, CAMP, NT5DC2, MAZ, SLC27A5, NOC2L, POLE, CTSH,
LTBP2, IGFBP2, PLCB3, SLC12A9, FAM13A, PAXIP1, SREBF2, MDC1, ADCY9, CALML3, TSC2, PTMS, SLC75A1, FZD2, TRIM37, CDC34, AEBP1, AKT1, QDPR, TCN1, CSPP1, IGFBP4, NPY, NBPF10, PFKL,
JPT2, MTA1, NUP210, TENT5C, SUPT16H, AP2M1, PDLIM2, RUVBL2, HMGB3, NUCB1, PRR5, LMNA, ENG, NAA15, LMNB2, SH3BGRL, UBE2S, TAF6, CBX5, NCOR2, SLC38A10, ZNF787, TAF15, CRISPLD2, PTGES2,
NSUN5P1, S100A8, ELAC2, TFF1, PTPA, CLUH, EPHB4, PRDX2, RHOD, NOTCH1, KIAA0930, U2AF2, CALML5, TRRAP, HNRNPA3, TECR, SRRM2, TBC1D16, CEP350, DENND4B, ACIN1, TMEM158, LDOC1, TSPAN4

Gene list: MPV17
MpV17 mitochondrial inner membrane protein. This gene encodes a mitochondrial inner membrane protein that is implicated in the metabolism of reactive oxygen species. Mutations in this gene have been associated with the hepatocerebral form of mitochondrial DNA depletion syndrome (MDDS). [provided by RefSeq, Jul 2008] (NCBI Entrez Gene Database, 4358)
Link: https://ncbi.nlm.nih.gov/gene/4358
